Set: Definite Astrocyte-Enriched Genes PMID18171944
Species: Mus musculus
Database: Enrichr library HDSigDB Mouse 2021
Study: PMID:18171944
Set type: gene signatures collected for Huntington's disease research
Resource: https://www.hdinhd.org/

Genes (167):
Acss1, Ezr, Slc14a1, Elovl2, Plcd4, Cep128, Rbpms2, Mlc1, Eva1a, Cbs, Agt, Emp2, Myorg, Ppp1r3d, Fam20a, Nr2e1, Rfx4, Soat1, Gdpd2, Htra1, Tlr3, Serpinf1, Selenbp1, Rgs20, Aldh1l1,
Prodh, Fkbp10, Pdk4, Mertk, Hopx, Gfap, Entpd2, Fjx1, Hes5, Glis3, Tmem47, Apoe, Igsf1, Itgb5, Cth, Asph, Gldc, Dmp1, Slc13a5, Tnfaip8, Hapln1, Gstm2, Tmem51, Mfge8, Gjb6,
Egfl6, Slc39a12, Fzd2, Id3, Slc25a18, Btbd17, Abcd2, Tnc, Fam107a, F3, Slc13a3, Egfr, Fbxo2, Aox1, Adhfe1, Ddah1, Stk17b, Ndp, Oaf, Scara3, Clu, Sult1a1, Axl, Mgst1, Nrarp,
Smo, Ppp1r3g, Lrig1, Atp1a2, Dapp1, Prex2, Slc1a3, Il33, Vcam1, Pla2g3, Fxyd1, Slc7a2, Folh1, Pm20d1, Etnppl, Dio2, Adora2b, Klf15, Hsd11b1, Tfcp2l1, Aldoc, Emx2, Slc1a2, Id4, Trim9,
Thbs4, Mmp14, Fam181b, Prss56, Naprt, Thrsp, Tnfrsf19, Ntsr2, Sox9, Amot, Lcat, Acsl6, Serhl, Acsbg1, Gja1, Mamdc2, Ttpa, Cbr3, Baalc, Rspo1, Pbxip1, Fmo1, Ccdc80, Igdcc4, Phkg1,
Cebpd, Slc30a10, Pax6, Lgi4, Ppp1r3c, Lxn, Sdc4, Grm3, Slc7a10, Chrdl1, Prkd1, Aldh1a7, Ephx2, Gli3, Papss2, Slc27a1, Myoc, Pdlim4, Pla2g7, P4ha3, Fgfr3, Cyp7b1, Lonrf3, Cldn10, Aqp4,
Bmpr1b, Prdm16, Tlcd1, Cd38, Slc15a2, Arhgef26, Aifm3, Slc4a4, Crot, S1pr1, Grin2c, Slc1a4, Fgfbp3, Cybrd1, Pdpn, Acot11, Myom3
